Set: CDK1.CDK5.GSK3A CPC005 HCC515 6H:BRD-K53959060-001-01-3:10
Species: Homo sapiens
Database: KEA3, L1000FWD kinase drug targets library
Content: genes that change under drugs that target the kinase (L1000)

Genes (462):
CD8A, LMCD1, RPL36, EMP2, KRT4, DCAF6, HNRNPH1, AKR1C1, TFAP2B, TSPAN12, LY6E, IDH3A, ASCL1, WNT5A, DST, TUBA1A, RASA1, ASPN, CDK5RAP3, RAB13, RELB, PTPRM, MAST2, TOP2A, CARS1,
CENPF, EFNB2, EPHA3, STC2, DHTKD1, S100A9, PCK2, PPFIBP2, FGG, TPD52, ETV1, ASPM, CD14, NPTX2, CXCL14, SLC30A1, UCHL3, STRN3, VAV3, ARMCX6, NDC80, NDNF, SCGB1A1, EFNA1, TXN,
TGFBR2, PBXIP1, DIRAS3, OLFM1, JAM2, MCM3, CPVL, PHLDA1, RRP12, ARF4, GARS1, SON, APOC1, ANKRD10, ACSL3, PEG3, BZW2, IL1R2, PRSS2, ENPP1, TENT5C, HAPLN1, TRIB2, SMU1, TSC22D3,
KLF9, CHGB, LAMB1, CEP57, EPB41L4B, MGP, CXCL5, PRSS23, S100A2, GREM1, IGHM, CXCL3, SEC61G, PKM, METTL9, KRT13, C2CD2, ABHD2, DDIT3, KRT5, FLG, SUCLA2, ARG1, EGR1, GAS1,
DDHD2, GCH1, ACAA1, PLVAP, RCAN1, GNS, MAPT, STAC, LCE2B, MAP1LC3B, EPPK1, IGFBP7, STK39, SRPRB, STAR, ACTA1, ALOX15B, TRIM16, TCEA1, STT3A, MINDY1, VAPA, ACSM3, KRT17, CDKN2C,
CDH11, TM4SF1, ARMCX3, CFB, FABP7, EHD1, CKS1B, CAVIN2, SLPI, TLR4, CHIC2, RRP8, SLC39A14, CCDC86, SFTPA2, GRWD1, MFAP5, MAB21L2, PSAT1, SLC7A11, COL8A2, IFRD1, ANPEP, KCTD5, TOX3,
ANXA1, NNAT, HPGD, SGK1, ACTB, EIF5A, DPT, RBX1, LIMCH1, MICAL2, GRIA2, SOX4, TNFAIP6, BIRC3, REG3A, NEFH, LPCAT1, APOBEC3G, ENPP2, PTPRN2, S100P, GATA3, PLAU, ALDH1A1, NSG1,
LAPTM4B, ARHGEF2, TCEAL9, CARMIL1, CLEC2B, CD93, AKAP12, SPAG16, AFF1, FCN1, NQO1, LPAR6, GZMA, UBE2E1, TNIP1, HLA-B, IGHMBP2, CNN1, SPRR3, CD24, E2F5, AKR7A2, CDH1, SFTPB, HSPA1A,
SLC26A2, DCN, GLCE, IL32, THBS2, FARSA, MYH10, ARL4A, COLEC12, RND3, SEC61A1, CES1, PIP5K1B, FCER1G, PRMT5, CADM1, ICAM1, TNFSF10, GLUL, ADAM12, TLE1, ANGPT1, PYCR1, KLF5, S100A7,
IGFBP4, FLRT2, PLCB1, DEPTOR, PRDX2, KDM5D, COMP, PER2, SHMT2, NUSAP1, ID3, LAMC2, KDELR2, SLC16A4, PPFIBP1, TGFBR3, SELENOP, BPTF, SSR3, TFPI2, LOX, RRS1, SUPV3L1, CAST, NIBAN1,
EDEM1, CHAC1, COL15A1, TIMM9, DCLK1, EPHX1, F2R, JUN, POSTN, HERPUD1, ATF3, GADD45A, DHCR24, IMP4, CXCL2, WDR43, ANXA4, USP33, CD46, LMOD1, HNMT, THSD7A, NR2F2, H2BC12, MRTFB,
HMGB3, G0S2, GPX3, EIF2S3, SOX9, APOD, C1QA, DIPK1A, CLPTM1, TPR, PLOD2, COL1A1, ADAM10, PCLAF, PSMB9, SOSTDC1, AKR1C2, KRAS, PGM3, NPRL2, STK38L, PRC1, WARS1, SERPINB6, GNG11,
CLCA2, GALNT11, CISH, AKR1B10, IMPA2, RIPK4, COQ8A, ATF4, AKAP7, SERPINB3, LMO4, CASP2, PRKAR2B, KRT2, PDGFRL, IGL, ADAM9, CA12, TRIB3, XBP1, CXADR, IKZF1, H2BC12L, SCRG1, LUM,
ZNF593, IQGAP1, LTF, S100A8, MAFB, NUTF2, NMD3, ID1, TFPI, OGT, DOCK4, BCAT1, SULF1, IFT25, TYMS, MARCKS, LEPROT, PHLDA2, C5AR1, LPIN1, ZNF395, CDK1, SCPEP1, CTNND1, CD59,
PPP3R1, TUSC3, REG1A, TNS1, HYOU1, RFNG, GNMT, FPR1, FHOD3, CEBPG, CDV3, CSF2RB, SLC3A2, CILP, F8, CYP4B1, PHYH, KRT19, EIF2S2, FGFR3, STIMATE, SLC67A1, DACT1, HSPA9, TP53I3,
TNFRSF12A, KHDRBS3, MORC4, CRELD2, ASNS, CEBPD, AKR1C3, SLC1A1, TNC, CYB5R2, PPIF, PRSS3, ILK, TUFT1, TCF21, IDE, PTK2, TXNDC9, B4GALT5, KRT14, ACKR1, HPCAL1, NTS, GLS, IRF7,
SCNN1A, RRM2, TMEM14A, HLA-DQB1, C7, GNAL, H2BC5, DDX3Y, EIF1AY, SLC5A3, SARS1, WSB1, FOSL1, INHBE, EREG, MKNK2, NARS1, PPP2R5E, KRT15, TIPARP, XPO7, CENPU, VCAM1, SLC27A2, H4C3,
PLA2G2A, GPR137B, KLF4, ARPC4, IGF1R, LBH, RIOX2, TBC1D8, FAM30A, STOM, SRSF6, BPHL, PRL, KRT6A, CRK, RAB31, IDI1, CX3CR1, SDC1, FZD7, CCNA2, TMSB15A, CA2, PLBD1, RUNX1T1,
KRT34, FKBP11, HSD17B11, FHL1, CLU, SAT1, CHI3L1, NBL1, PBX3, LIF, TPM2, BCL11A
